Organism: Homo sapiens
Source: Harmonizome dataset Tahoe Therapeutics Tahoe 100M Perturbation Atlas
Set type: drug perturbation
Association: gene-drug perturbation associations by differential expression of gene following drug perturbation
Measurement: gene expression by RNA-seq

Increased expression (100):
COL5A2 PDE3A PM20D1 NEK7 PALLD SCD SMYD3 COL8A1 ADGRB3 PDE4D AGTPBP1 ANK3 GAPDH WSB1 WARS1 AKR1C1 PLEKHA5 STC2 KMT2C PCDH15 PABPC1 MAP7 CD109 OLFML2A PTEN
PBX1 PDE1A RBMS3 NHS GNPDA1 DGKD TMTC2 SPTBN1 CHSY3 IGF1R EPHA5 LSAMP DCLK2 DDX60 ZFHX3 RASSF8 MGST1 NALF1 FTL EEF2 ERO1A ENO1 ANXA2 AKR1C2 TBXT
XYLT1 TGFBI MPP2 ASPH OGA PGK1 PLCB1 CANX FLRT2 PTGR1 ERC1 P4HA1 TENM3 DLGAP1 LGALS3 DISP1 SSBP2 PDGFC ENAH PDGFA RHOB MLLT3 RPL35A TRIO RBPJ
UBE2H IGFBP3 MFSD12 ADAM9 FBXO42 CACNA2D3 LGR4 SKAP2 UGDH SEMA3D MINDY3 PCBP2 P3H2 PPP1R3C ABCC2 TMX4 MMAB PAG1 GANAB JADE1 SETD7 PRR5L CALR PRKD3 RIOK3

Decreased expression (100):
- CD55 (CD55 molecule (Cromer blood group))
- EFNA5 (ephrin A5)
- PITPNC1 (phosphatidylinositol transfer protein cytoplasmic 1)
- GDA (guanine deaminase)
- PSD3 (pleckstrin and Sec7 domain containing 3)
- CDH13 (cadherin 13)
- NRCAM (neuronal cell adhesion molecule)
- CDH11 (cadherin 11)
- GRAMD1B (GRAM domain containing 1B)
- SPOCK1 (SPARC (osteonectin), cwcv and kazal like domains proteoglycan 1)
- DOCK4 (dedicator of cytokinesis 4)
- MCL1 (MCL1 apoptosis regulator, BCL2 family member)
- EPB41L3 (erythrocyte membrane protein band 4.1 like 3)
- NPAS2 (neuronal PAS domain protein 2)
- CXCL8 (C-X-C motif chemokine ligand 8)
- MDM2 (MDM2 proto-oncogene)
- MAML3 (mastermind like transcriptional coactivator 3)
- SRGAP1 (SLIT-ROBO Rho GTPase activating protein 1)
- DCBLD2 (discoidin, CUB and LCCL domain containing 2)
- SEMA3A (semaphorin 3A)
- AGAP1 (ArfGAP with GTPase domain, ankyrin repeat and PH domain 1)
- ABL2 (ABL proto-oncogene 2, non-receptor tyrosine kinase)
- FNDC3A (fibronectin type III domain containing 3A)
- RGS2 (regulator of G protein signaling 2)
- STC1 (stanniocalcin 1)
- PCBP3 (poly(rC) binding protein 3)
- DOCK5 (dedicator of cytokinesis 5)
- NAMPT (nicotinamide phosphoribosyltransferase)
- ADAMTS6 (ADAM metallopeptidase with thrombospondin type 1 motif 6)
- TBC1D8 (TBC1 domain family member 8)
- SMOC1 (SPARC related modular calcium binding 1)
- HSP90B1 (heat shock protein 90 beta family member 1)
- PTPN12 (protein tyrosine phosphatase non-receptor type 12)
- PDLIM5 (PDZ and LIM domain 5)
- GBE1 (1,4-alpha-glucan branching enzyme 1)
- COL4A5 (collagen type IV alpha 5 chain)
- TFPI (tissue factor pathway inhibitor)
- FMNL2 (formin like 2)
- RTN1 (reticulon 1)
- ZSWIM6 (zinc finger SWIM-type containing 6)
- NPM1 (nucleophosmin 1)
- DYNC1H1 (dynein cytoplasmic 1 heavy chain 1)
- SLC38A2 (solute carrier family 38 member 2)
- SLC2A13 (solute carrier family 2 member 13)
- ADARB2 (adenosine deaminase RNA specific B2 (inactive))
- RAB3B (RAB3B, member RAS oncogene family)
- GLIS3 (GLIS family zinc finger 3)
- TGFBR1 (transforming growth factor beta receptor 1)
- TM4SF1 (transmembrane 4 L six family member 1)
- VCL (vinculin)
- MCTP1 (multiple C2 and transmembrane domain containing 1)
- FLNB (filamin B)
- PDE10A (phosphodiesterase 10A)
- SERPINE2 (serpin family E member 2)
- COL4A6 (collagen type IV alpha 6 chain)
- TFPI2 (tissue factor pathway inhibitor 2)
- NHSL1 (NHS like 1)
- CD44 (CD44 molecule (IN blood group))
- BMERB1 (bMERB domain containing 1)
- AP1S3 (adaptor related protein complex 1 subunit sigma 3)
- ADGRD1 (adhesion G protein-coupled receptor D1)
- ERRFI1 (ERBB receptor feedback inhibitor 1)
- CSGALNACT1 (chondroitin sulfate N-acetylgalactosaminyltransferase 1)
- HSPA5 (heat shock protein family A (Hsp70) member 5)
- DPP10 (dipeptidyl peptidase like 10)
- EPHA4 (EPH receptor A4)
- THSD4 (thrombospondin type 1 domain containing 4)
- PHLDA1 (pleckstrin homology like domain family A member 1)
- ESYT2 (extended synaptotagmin 2)
- MAP4K4 (mitogen-activated protein kinase kinase kinase kinase 4)
- ITGA2 (integrin subunit alpha 2)
- BCAR3 (BCAR3 adaptor protein, NSP family member)
- ASH1L (ASH1 like histone lysine methyltransferase)
- WWTR1 (WW domain containing transcription regulator 1)
- VIM (vimentin)
- PTPRM (protein tyrosine phosphatase receptor type M)
- CALM1 (calmodulin 1)
- NT5C2 (5'-nucleotidase, cytosolic II)
- BRIP1 (BRCA1 interacting DNA helicase 1)
- HSP90AA1 (heat shock protein 90 alpha family class A member 1)
- PYGL (glycogen phosphorylase L)
- DUSP4 (dual specificity phosphatase 4)
- CREB5 (cAMP responsive element binding protein 5)
- PRKAA2 (protein kinase AMP-activated catalytic subunit alpha 2)
- CHD1 (chromodomain helicase DNA binding protein 1)
- KYNU (kynureninase)
- CCDC68 (coiled-coil domain containing 68)
- AKAP13 (A-kinase anchoring protein 13)
- PPFIBP1 (PPFIB scaffold protein 1)
- TNFAIP3 (TNF alpha induced protein 3)
- ARHGAP5 (Rho GTPase activating protein 5)
- ESM1 (endothelial cell specific molecule 1)
- LRPPRC (leucine rich pentatricopeptide repeat containing)
- BMP6 (bone morphogenetic protein 6)
- GPRC5A (G protein-coupled receptor class C group 5 member A)
- CENPF (centromere protein F)
- PRRC2C (proline rich coiled-coil 2C)
- TOP1 (DNA topoisomerase I)
- NUFIP2 (nuclear FMR1 interacting protein 2)
- ELL2 (elongation factor for RNA polymerase II 2)

Gene list: Trametinib (DMSO_NCI-H460
Trametinib (DMSO perturbation in NCI-H460 cell line (Tahoe Therapeutics)
